Striatum RNA M10 Module (Purple) PMID26900923
Mus musculus, Enrichr library HDSigDB Mouse 2021

Study: PMID:26900923
Set type: gene signatures collected for Huntington's disease research
Resource: https://www.hdinhd.org/

Genes (165):
Abcf2, Acvr2a, Aftph, Alg13, Ap3m2, Arl13b, Armcx2, Arpc5, Asb7, Atcay, Atl1, Bbs7, Bcl11a, Bzw2, Capn7, Ccdc43, Ccnl1, Cct2, Cct4, Cct5, Cct6a, Cdo1, Clba1, Clic6, Commd2,
Copb1, Cul2, Dcaf10, Dcaf12l1, Dcun1d4, Ddx21, Ddx5, Dlg1, Dsel, Dync1i2, Dyrk1a, Eed, Eef1e1, Eif1b, Emx2, Entpd4, Ets2, Exog, Fam114a2, Fam161b, Farsb, Fbxl5, Fbxo34, Fyttd1, G3bp2,
Gabrb3, Gabrg2, Gap43, Gda, Gpm6a, Gspt2, Hdac2, Hsf2, Ints14, Ints6, Isoc1, Jazf1, Kantr, Kbtbd7, Khdrbs2, Klhl7, Klhl9, Kpna3, Kpna4, Krr1, L2hgdh, Lgi1, Lipg, Lman2l, Lrp12,
Lrrc4, Lrrc41, Marcks, Minpp1, Mir3064, Naa30, Naa35, Nap1l3, Necap1, Neurl1b, Nkap, Nop16, Nudt10, Obi1, Orc2, Otud1, Pa2g4, Pdcd4, Pdgfc, Pgrmc1, Phtf1, Pim2, Polr3f, Ppid, Ppp2r2b,
Prkacb, Prkar1a, Prps1, Pspc1, Ptpn9, Ptprr, Pvr, Rab1a, Rab39b, Rabif, Rai2, Rap2c, Rbm39, Rbmxl1, Riok3, Rnf138rt1, Rnf139, Rnf168, Rpl7l1, Rrn3, Rtl6, Sap30, Scn3b, Senp7, Serbp1,
Slain2, Slc2a3, Slc37a3, Slitrk5, Smarca1, Smg8, Smurf2, Snx16, Snx7, Ssx2ip, St7, Strn3, Suv39h2, Suz12, Svop, Tbc1d25, Tbpl1, Tcp1, Thnsl1, Tm9sf2, Tmem35a, Tmem68, Topors, Trim32, Ttc9c,
Uba2, Ube2h, Ube2w, Ulk2, Usp39, Vopp1, Vps35, Vps45, Wdr36, Wdr43, Wdr44, Wrnip1, Xk, Zbtb6, Zmpste24
